TIMM13
Homo sapiens, Harmonizome dataset LINCS L1000 CMAP CRISPR Knockout Consensus Signatures

translocase of inner mitochondrial membrane 13 homolog (yeast). This gene encodes a member of the evolutionarily conserved TIMM (translocase of inner mitochondrial membrane) family of proteins that function as chaperones in the import of proteins from the cytoplasm into the mitochondrial inner membrane. Proteins of this family play a role in collecting substrate proteins from the translocase of the outer mitochondrial membrane (TOM) complex and delivering them to either the sorting and assembly machinery in the outer mitochondrial membrane (SAM) complex or the TIMM22 complex in the inner mitochondrial membrane. The encoded protein and the translocase of mitochondrial inner membrane 8a protein form a 70 kDa complex in the intermembrane space. [provided by RefSeq, Jul 2013] (NCBI Entrez Gene Database, 26517)

Link: https://ncbi.nlm.nih.gov/gene/26517
Set type: gene perturbation
Association: gene-gene associations by differential expression of gene A following perturbation of gene B
Measurement: gene expression by L1000 assay

Increased expression (249):
ZDHHC6, NEBL, MAP7, MBD1, PTPRD, PSD3, KCNJ16, GATM, GNAS, PDZK1, MYO5C, GPM6A, FHL1, OLFM4, DDAH1, COL4A3, ZBTB18, PRUNE2, ID1, DACH1, ZBTB20, LIMCH1, HMGB2, SLC16A4, REG3A,
SHOC2, TGM2, HMGB1, HNRNPA2B1, PCSK1, GRIA2, AUTS2, HNRNPA1, IMPA2, PPP1R3C, CNOT7, SLC39A8, HGF, RPS6KA2, MAGEA3, NFIB, CNR1, CNOT4, NOTCH2, LEPR, PAPSS2, SPOCK1, IRX5, MT1E, PCDH9,
NACC2, FOXF1, CBX5, EHD3, EIF1AY, EPN2, RHOBTB3, NR2F1, SYNE2, ATP1A2, NLGN1, CDC42EP3, XYLT1, CDH2, CDC20, NPR3, SLC4A4, APLP2, FOXM1, LUC7L3, NFASC, ALDOB, CPT1A, THSD7A, PTP4A2,
JADE3, RTF1, CTSZ, DIXDC1, VPS13C, KDM5D, FLRT3, SGCG, ADGRG6, NOTCH2NLA, GPM6B, SACS, SETBP1, LMNB1, BRINP3, SLC38A1, AKR1C3, PNISR, NUSAP1, MID1, ANPEP, SEMA6A, PLPP3, ZCCHC14, HOXC10,
ADIRF, G6PD, REG1A, SLC1A1, CPS1, PFKP, INSIG1, HNRNPM, DZIP1, SPINK1, KIF20A, IFT81, SNX1, PENK, TMT1A, NDNF, PRKACB, ID4, CUX1, HMGB3, KRT19, DUT, ANK3, TOB1, GPSM2,
CEP55, MET, BUB3, UBE2S, PELI2, SALL1, SSX2IP, EPB41L3, TBL1XR1, ATRX, HMGN5, ARHGAP32, BTF3P11, MSANTD2, PMP22, SCNN1A, SLC12A1, PROCR, STK26, PRKCA, ARHGEF12, MAP3K5, TNIK, ALDH8A1, KMT2A,
MDC1, SCG5, NAT1, SLC3A1, H1-10, DPY19L1, HNRNPA0, NES, H2AZ1, BMP6, RAD23B, LPCAT1, DUSP1, GATAD2A, H2AX, PFKFB3, ACE2, PRODH, ENPP4, RGS7, MT1H, TENT5C, PAN2, GLOD4, UBE4A,
EMP2, NAV2, MT1M, DEFA5, HMGN1, NTRK2, FAM149A, PABPC4, SLC26A2, SORBS2, TFPI, SYNC, TUBB4B, TYMS, SHMT1, PBX1, PON2, SMAD6, CES1, PAX6, SNX7, RBPMS, HNRNPH1, KIF14, KBTBD11,
CADPS2, GTSE1, MTCL1, PAPSS1, GARS1, FBP1, PDE4D, FTO, HNRNPD, HNRNPR, SSBP2, UNC13B, BCLAF1, OIP5, EHHADH, PPARGC1A, TPD52L1, DPYD, NEK2, FGFR3, SLC37A4, MTUS1, CXCL6, LTA4H, GNAL,
LZTFL1, C1orf21, OLFM1, CRIP1, JCHAIN, ADAMTS1, RNPS1, MNS1, SUSD5, NR2F2, FNBP1L, ZMYM4, U2AF1, KCNAB1, CPA3, PRPF8, RAB11A, PDE10A, ADGRL3, DYNLL1, ARPP19, NTS, AGPAT5, GPI

Decreased expression (250):
SYNGR3, ISG15, KRT17, S100A9, CLEC2B, TNFSF10, IFI6, KRT14, KRT16, S100A7, SPARCL1, MRPS16, RGCC, CA2, C3, IFI27, CXCL10, ADM, TIMM9, SPRR1B, DLK1, IFIT1, COL15A1, SCGB2A1, MX1,
A2M, PI3, KRT6A, KRT5, KLK10, IL32, IFI44L, KRT23, COG7, OAS1, S100A8, SNAI2, H2AC25, TUBB2A, HOXB2, CYP1A1, RSAD2, PEG3, IL1RN, SERPINB2, KLK11, XIC, CCNB1IP1, NT5E, CAMK2N1,
FXYD3, CX3CR1, LPAR6, CDH3, IFIH1, HLA-DQA1, IFIT3, S100A2, SPRR1A, PEG10, TACSTD2, BEX4, SPON1, CYB5R1, INHBB, COCH, CTSH, RTP4, CSTA, FMOD, MMP9, KRT1, SNHG32, NSG1, HOPX,
OAS2, CALML5, LGALS3BP, EMP1, KLK8, KRT10, IFI44, HSPA6, SLPI, PYCARD, FABP5, ETHE1, HERC6, GBP1, KLK7, GZMA, FABP4, LYRM4, IGFBP2, NEFH, STEAP1, FST, DEPP1, TSPAN8, AIF1,
MX2, THBS2, F2RL1, GJA1, DDX60, LEF1, ITGAM, FILIP1L, OASL, IL2RB, LY96, KRT15, PERP, EVI2A, SELENOP, AMDHD2, GPR65, RGS10, LST1, TNFSF4, RGS16, SERPINH1, GIMAP4, RPL36, CCL5,
ITGA6, KRT6B, NVL, PTGER3, LCP1, MMP11, IFITM1, LCN2, SERPINF1, ALOX5AP, XCL1, CALML3, GAPDH, HDAC9, IKZF1, APOBEC3G, ITGB2, JAG1, ARG1, FAM162A, HLA-B, IKBKE, CD53, RAMP1, PIGP,
BIK, NDUFB7, LTB, MDK, COX7A1, SPRR2B, CCL20, CXCL8, SERPINA3, SLC2A1, ADIPOQ, NEU1, SAMD9, GZMK, RSL1D1, MSMB, LCK, MVP, LYPD3, NIBAN1, GIMAP5, RNASE6, TFF3, SSR3, LORICRIN,
ATF3, CD55, S100A14, DSP, SAT1, HSPE1, UBE2E3, PHLDA2, AMPD3, CLTB, CD86, S100P, CCN3, HOXB6, DDIT3, LCP2, THBS1, ZNF593, CST7, PKP1, KLF5, CD48, CTSK, NUPR1, UQCR11,
FCGR2B, LBH, CD14, SERPINB7, EFNA1, GRB7, FOLR2, POLDIP2, JUP, GIMAP6, AREG, NDUFAB1, NPIPB3, RIGI, MAL, EMC3, ACTA2, LGALS9, PSAP, ZNF395, VAPB, XAF1, SELENOW, DNAJA3, RNF125,
IRF7, SP110, EGFL6, TMEM45A, MEIS1, MED6, VSNL1, SERPINB3, SFN, PSMB5, TM7SF2, MAFB, LTF, USP18, CD36, C3AR1, TRIM29, LAPTM4B, GOLT1B, IFI35, CDSN, KLK5, OAS3, PLIN1, CD248
